# Increased resistance to drug in HCT 116, JQ1 0.2 µM

Organism: Homo sapiens
Source: BioGRID ORCS
Library: CRISPRn (Kirkland, 2021) (CRISPRn, knockout, Cas9)
Format: Pool, positive selection
Genes scored: 301
Analysis: RSA
Study: Estoppey D (2021), PMID 34805786

KO of hit genes results in increased resistance to JQ1|Authors used a threshold of RSA.Up < -2 for significance

Hits (301):
IMP3, ZCRB1, ZBTB7A, RPAP1, SERINC4, KLHL35, NCBP3, INTS3, EFR3A, MRPL4, RPL23A, VEZT, CAPN12, CEACAM19, ATG3, NUDCD2, RPUSD4, SCFD1, CAPRIN1, TGIF2-RAB5IF, NAGK, NPRL2, SHOX2, C1orf159, PRPF8,
GET1, HECW2, RBBP4, ATP6AP2, PCID2, HSPD1, RPL11, TUBE1, DACT3, PSMG2, TRAPPC5, ZSCAN25, CIAO3, ELP4, EXOC4, MPP1, NSMCE4A, ARL16, RPS16, MRPL14, MPP2, TRIM6-TRIM34, IMMT, CIT, GIPC2,
CACNA2D2, POLD2, CCDC180, HOXA9, GPHN, TM6SF2, HDAC3, TPI1, ZNF488, CDAN1, NOL6, SARS1, PRDX3, MMP11, TRIM47, EXOSC7, SZRD1, TRIM62, EIF6, CLPB, COL6A1, GGACT, SLC22A31, SLC2A4, CENATAC,
KHK, TRIM72, NSDHL, HIP1R, TEPSIN, CPSF1, DACT1, ZBTB17, PELP1, EIF2D, SLC12A9, SSTR5, TGFBRAP1, EDEM2, CIZ1, SRP68, CDK8, HNRNPA1, TRIM32, RAD54L, DTX2, PCBP2, FKBP15, CHERP, KRT76,
RIPOR1, TPP1, BICD2, SLC7A3, CARMIL1, ATP1A1, DNAH1, C3orf52, ZFP36L1, NDUFAB1, FAM227B, EIF2S1, HSD11B2, RSAD1, GPR39, HNRNPC, ACTB, ARMC6, GRP, TRAPPC6A, KCNA6, ZIC2, SLC4A5, AVPR1A, LRRC3C,
CDIPT, SRFBP1, VPS53, ADAM33, GAPDH, HYPK, TIMM10, TUT7, GPR135, GINS2, NPIPA1, IMPG2, NOS1, NPAT, SPZ1, TMEM229B, MYDGF, MOCS3, POLR3H, CBLN3, KANSL3, ALG2, KMT2D, ADAMTS12, PDCD5,
CCDC177, AKIP1, ASCL1, INSRR, IKBKE, GP1BA, NCAPH, PGD, CSNK1A1, HNRNPM, RAB3IL1, FBXO48, GINS4, CSRNP1, GAS2L2, NECAB3, CCT2, SLC35G1, NUP35, MAU2, MYPOP, COPG1, RANBP2, MYBL2, HSD17B10,
PODXL2, TM7SF3, DRC5, STAT4, ALG1, RETSAT, EXOSC4, TCP1, MBTPS2, H3C8, PRRC2B, PBXIP1, PITPNA, PRCC, HSCB, BEND6, ALG10B, YIPF2, TVP23C, TELO2, TM7SF2, SMPD2, DCAF1, DNAJC9, ZSWIM8,
GPR45, CDK2AP2, CT45A10, CENPC, STOML2, KRTAP4-8, CMTM3, MKS1, HSF2, COMMD8, MAK16, ATIC, VIM, RANGRF, MYBPC3, NUP205, ATP6V0C, MAP7D3, CSNK1D, OTUD6B, EME1, GRM2, PPP1R11, MCM3AP, SCAND1,
TUBGCP2, COMMD3, DLX4, ANXA2R, PRKRIP1, ANKRD49, SUCLG1, BSPRY, TNFRSF13C, RXRB, TBL2, YIF1A, SPATA31D1, DCTN5, FAM171A1, HBEGF, MYO19, SFRP2, KDM5C, YIPF3, KIFBP, HECA, RAF1, QARS1, PLAAT2,
PDK2, MTBP, U2SURP, MROH9, FAHD1, STEAP3, AP1S2, ABCA1, TSHZ2, CCL22, CHORDC1, CRX, GDF10, MRPL43, PRR3, SLAMF1, CD320, KRTAP3-3, ANTXR2, FNDC9, RASL11A, TRAF5, NTN5, DCAF8L2, ERAS,
PIANP, POC5, TCAP, ARL6IP4, SPNS2, NBPF10, USPL1, SMIM18, SLC25A39, RAPGEFL1, ITPRIPL1, PRSS53, JUNB, RPP30, MTRF1, CPXM2, MFNG, PNKP, CCDC174, BEST4, SEPTIN2, FBXO46, KATNA1, GPR37, MAP3K1,
PNPLA3

Cells: HCT 116 (Colorectal Cancer Cell Line)
Setup: Drug Exposure, 15 Days, JQ1 0.2 µM
Phenotype: response to chemicals
